Gene list: 18β-Glycyrrhetinic acid_A549
Species: Homo sapiens
Database: Harmonizome dataset Tahoe Therapeutics Tahoe 100M Perturbation Atlas
Description: 18β-Glycyrrhetinic acid perturbation in A549 cell line (Tahoe Therapeutics)
Set type: drug perturbation
Association: gene-drug perturbation associations by differential expression of gene following drug perturbation
Measurement: gene expression by RNA-seq

Increased expression (100):
- AKAP12 (A-kinase anchoring protein 12)
- MT2A (metallothionein 2A)
- RPS19 (ribosomal protein S19)
- RPS6 (ribosomal protein S6)
- PDE4D (phosphodiesterase 4D)
- EFNA5 (ephrin A5)
- RPL12 (ribosomal protein L12)
- FTL (ferritin light chain)
- RPL23 (ribosomal protein L23)
- STC1 (stanniocalcin 1)
- RPLP1 (ribosomal protein lateral stalk subunit P1)
- NRIP1 (nuclear receptor interacting protein 1)
- ALCAM (activated leukocyte cell adhesion molecule)
- EIF1 (eukaryotic translation initiation factor 1)
- RPLP0 (ribosomal protein lateral stalk subunit P0)
- RPL11 (ribosomal protein L11)
- RPL26 (ribosomal protein L26)
- HSP90AA1 (heat shock protein 90 alpha family class A member 1)
- PITPNC1 (phosphatidylinositol transfer protein cytoplasmic 1)
- ARHGAP26 (Rho GTPase activating protein 26)
- RPS17 (ribosomal protein S17)
- RACK1 (receptor for activated C kinase 1)
- UACA (uveal autoantigen with coiled-coil domains and ankyrin repeats)
- RPL18 (ribosomal protein L18)
- VIM (vimentin)
- EPAS1 (endothelial PAS domain protein 1)
- GPRC5A (G protein-coupled receptor class C group 5 member A)
- RPL36 (ribosomal protein L36)
- RPS12 (ribosomal protein S12)
- RPS8 (ribosomal protein S8)
- RPL31 (ribosomal protein L31)
- RPS3 (ribosomal protein S3)
- DCBLD2 (discoidin, CUB and LCCL domain containing 2)
- CEMIP (cell migration inducing hyaluronidase 1)
- INTS6 (integrator complex subunit 6)
- EGFR (epidermal growth factor receptor)
- ANGPTL4 (angiopoietin like 4)
- RPL28 (ribosomal protein L28)
- RPL37A (ribosomal protein L37a)
- ITGA2 (integrin subunit alpha 2)
- HIVEP2 (HIVEP zinc finger 2)
- CRIM1 (cysteine rich transmembrane BMP regulator 1)
- GBE1 (1,4-alpha-glucan branching enzyme 1)
- ETNK1 (ethanolamine kinase 1)
- RPL19 (ribosomal protein L19)
- WWOX (WW domain containing oxidoreductase)
- TBC1D8 (TBC1 domain family member 8)
- B2M (beta-2-microglobulin)
- RPL35A (ribosomal protein L35a)
- BMP6 (bone morphogenetic protein 6)
- PRKCE (protein kinase C epsilon)
- RPL9 (ribosomal protein L9)
- RPL17-C18orf32 (RPL17-C18orf32 readthrough)
- RPL27 (ribosomal protein L27)
- ZC3H12C (zinc finger CCCH-type containing 12C)
- RPL7 (ribosomal protein L7)
- RPS2 (ribosomal protein S2)
- BASP1 (brain abundant membrane attached signal protein 1)
- SP100 (SP100 nuclear body protein)
- MCTP1 (multiple C2 and transmembrane domain containing 1)
- SMYD3 (SET and MYND domain containing 3)
- EGR1 (early growth response 1)
- CCDC88A (coiled-coil and HOOK domain protein 88A)
- ABTB2 (ankyrin repeat and BTB domain containing 2)
- RPS27 (ribosomal protein S27)
- RPS5 (ribosomal protein S5)
- GPATCH2L (G-patch domain containing 2 like)
- RPL13A (ribosomal protein L13a)
- HSPD1 (heat shock protein family D (Hsp60) member 1)
- RPS14 (ribosomal protein S14)
- KLF6 (KLF transcription factor 6)
- RPL34 (ribosomal protein L34)
- NACA (nascent polypeptide associated complex subunit alpha)
- RPL35 (ribosomal protein L35)
- AHNAK2 (AHNAK nucleoprotein 2)
- YWHAZ (tyrosine 3-monooxygenase/tryptophan 5-monooxygenase activation protein zeta)
- TGFBR1 (transforming growth factor beta receptor 1)
- RPS4X (ribosomal protein S4 X-linked)
- NEDD4L (NEDD4 like E3 ubiquitin protein ligase)
- ZC3HAV1 (zinc finger CCCH-type containing, antiviral 1)
- HNRNPH1 (heterogeneous nuclear ribonucleoprotein H1)
- RPLP2 (ribosomal protein lateral stalk subunit P2)
- THSD4 (thrombospondin type 1 domain containing 4)
- LGALS1 (galectin 1)
- CALM1 (calmodulin 1)
- AGO2 (argonaute RISC catalytic component 2)
- ST6GAL2 (ST6 beta-galactoside alpha-2,6-sialyltransferase 2)
- RPL37 (ribosomal protein L37)
- SOX9 (SRY-box transcription factor 9)
- KANK1 (KN motif and ankyrin repeat domains 1)
- KLF12 (KLF transcription factor 12)
- RPS27L (ribosomal protein S27 like)
- ZSWIM6 (zinc finger SWIM-type containing 6)
- EXOC6B (exocyst complex component 6B)
- SON (SON DNA and RNA binding protein)
- IRS2 (insulin receptor substrate 2)
- FOSB (FosB proto-oncogene, AP-1 transcription factor subunit)
- DNAJA1 (DnaJ heat shock protein family (Hsp40) member A1)
- BZW1 (basic leucine zipper and W2 domains 1)
- RPL21 (ribosomal protein L21)

Decreased expression (100):
UBC, AKR1C2, SERPINE1, RPS27A, IGFBP4, TXNRD1, KRT81, ASPH, ITGB1, HSP90B1, ANXA2, PDE10A, MCL1, ACTG1, CANX, PTGS2, AHNAK, PAPPA, PHLDB2, ALDH1A1, CA12, RTN4, SBF2, SPAG9, TNIP1,
USP3, RAB1A, KCTD9, AKT3, KDM3A, DGKD, MYH9, S100A6, MAP1B, USP34, KRT7, TRIO, PTMA, FLNB, TPM1, CALU, AUTS2, TM4SF1, FNDC3B, BIRC6, TNS3, PAFAH1B1, ATG7, GFPT1, PTPRJ,
ACTN4, PKM, AP2B1, PGK1, ADAM9, HELZ, OGA, TFG, SETD5, IQGAP1, HSPA5, IBTK, TRPM7, SMURF2, DENND4A, S100A10, NGLY1, CMIP, SUPT5H, ZNF207, SEC31A, TPM4, TMOD3, ACBD3, HSP90AB1,
SOD2, TPM3, ACTR2, EIF4A1, ABCC3, NAV2, P4HB, ADAM17, LSM14A, RBPJ, OSMR, UBR5, VMP1, VPS13A, KPNB1, CD99, APP, PABPC1, TM9SF3, NBAS, SPTBN1, NUP58, NUCKS1, TMSB10, ENO1
